Organism: Homo sapiens
Source: Harmonizome dataset LINCS L1000 CMAP Chemical Perturbation Consensus Signatures
Set type: small molecule perturbation
Association: gene-small molecule associations by differential expression of gene following small molecule perturbation
Measurement: gene expression by L1000 assay

Increased expression (330):
CACNA2D1, AGFG2, F12, SUSD4, PRR16, COL19A1, TRA2B, TFAP2A, RFNG, USP27X, TAS2R3, HS3ST3B1, TCP10L3, TAF7L, SDAD1, ARSJ, CRYBA2, RGS4, NREP, ABCC8, PRR15L, PDE11A, HMGCS2, GRID2, FOXE1,
FGF5, TNNI3K, PRKG1, ITGA5, KCNN1, IFNGR2, TSN, POU4F3, SEMG1, KRT35, TMEM147-AS1, PXDN, PON3, SCN8A, TP53AIP1, TIMM8A, EGFL7, OR10C1, ACD, HEMK2, GNG4, PRKCE, MAP3K7CL, WNT16, CCL7,
PPP1R3A, VASP, DOCK5, CEMIP, AKAP6, ZNF614, RPS6KA6, ARNT2, RIC3, DHODH, PTH2R, NTF3, ALX4, PDC, PAGE1, TAF1B, EN1, CETP, MAGIX, GREM1, KRT12, COX7A1, FZD7, H2BC5, TBX5,
GALNT8, GFOD1, NPTX1, B3GALT2, HPR, ATXN3L, ARL15, TRIM2, DGKA, BFSP2, MUSK, TCF21, ERN1, ATP8A2, ZNF573, CRMP1, SH3TC2, FGF14, KLHDC8A, KREMEN2, AMELY, EFCC1, GLP2R, CNBP, OPRM1,
HTRA1, KRTAP9-9, EXT1, LRTM1, BDNF, THBS1, KRT32, LHCGR, NRAP, UBTF, KCNK3, PDLIM7, NR1I3, PLEKHA2, VAC14, PON1, CDH13, CCDC68, MEST, ST8SIA2, TCP11L1, POPDC3, SYK, MYH4, DUSP2,
SPMAP2, PCDHGA1, GABRA3, SPARCL1, AKR1C4, RHBDL1, CYP39A1, VEGFA, EPHB1, PHKA1, SMG1, GABRR1, PTPRJ, NR5A2, CAV2, CMKLR2, EDC3, TBR1, TFR2, CFHR5, HSD17B6, TUB, STC2, HNRNPH1, TPRA1,
TAF1C, CRYBA1, SMG7-AS1, SLC8A1, AFAP1, SPATA31F2P, FCN2, TLR6, MTMR7, AZGP1P1, TNPO1, OPCML, SH2D4A, ORAI2, CALCR, NEUROD1, COQ8B, SIRT4, GNAT2, NAA35, ACTL6A, WLS, STARD5, B3GALT1, CHRM3,
C17orf75, ENG, CHRND, TSPAN2, AGBL3, INSL6, TNFRSF10D, ART3, RARS2, BUB3, F8, PSG5, ANG, ZP2, LAMB4, UPB1, SNRPN, BFSP1, FBXO38, MCFD2, ADAMTS20, PTPRF, FPGT, RSPH6A, RIMS2,
MYH13, RUSF1, SSPN, C8G, CFP, ADAM11, CAV1, TNR, RPP40, MGST2, HTR7P1, FKBP1A, SLC4A10, TRIM3, ZNF343, SIRPG, DNAJB5, CETN3, IGLL1, TLX3, ADRB1, PTPRK, TAS2R8, GLRA1, FRMPD4,
SIGLEC9, PDE5A, SIM2, PLG, HRH4, FUT1, GOSR2, TLR5, MYBPC2, ASGR2, DNMT3L, FGF12, TAF13, SBNO2, FAM86C1P, MMP20, MINAR1, TNFSF15, ZNF232, NOL10, HOXB8, PPM1E, PURG, NDFIP1, GJB4,
DCAF16, FBXL18, AVPR2, CRYGA, NEUROG2, DDX19A, GRIK3, IRAK3, APOBEC3A, HCN4, TNFRSF4, SPRYD7, SLC6A7, CACNG1, SUN1, PLAAT1, KRT76, CAVIN1, ATG7, PIP, FOXL2, USH2A, ITGA8, ADGRE2, ATRNL1,
ZNF471, PRR4, FOXI1, IL1A, PDE2A, CAMSAP2, STEAP3, USP10, CELSR3, CYP3A7, GS1-600G8.3, OVOL2, BPNT1, CIAO3, TGM4, KRT20, MAPRE3, PITX1, PAX7, SEC14L1P1, PDE12, FLCN, TGFB1I1, OGFOD1, IKZF2,
OPN1SW, RHBG, CFHR4, SORCS3, ASPHD1, FAM13C, NEUROD4, ANAPC2, KCNH1, KCNIP1, ZGPAT, CA1, MAP3K20, CSN3, UTP25, STXBP5L, RNF7, TRPC5, CALML5, WNT5B, RBFOX2, NEU3, SH2D3A, ACSL1, ZDHHC8BP,
IFNA5, SLC26A4, TES, PRKAG2, CEPT1

Decreased expression (230):
KIF1B, CCP110, APOL2, TPPP, ASAH1, CTSH, CHRNA10, ZNF592, PRSS23, SLC7A8, ACP5, ZCCHC24, NDUFV1, IDE, PRKCZ, PHLDB1, THTPA, PGR, CLDN10, SYT11, ATP7B, AFG3L2, RBM19, SIK3, RBM17,
PLTP, FASLG, CHD7, OSGIN1, SPP1, GJA4, PSD, RND1, ZFYVE9, ZFHX2, FAM171A1, PSMD3, CNPY4, BECN1, KCTD7, TP53TG5, PPM1A, MAGED1, RALGAPB, GPR137, TEKT2, MAP2K5, FKBP6, ZDHHC18, ALDH1A2,
SETD2, SALL2, DDX27, ARAP2, CAPN3, MAP3K8, LDHC, ST3GAL5, PAX8, MYCBP2, RBBP8, IQCC, PRKX, ROM1, ASXL1, AIFM1, PPM1D, RAB22A, RELB, C2CD2, SEMA4C, LPIN2, GAREM1, WIPF2, ABCG4,
STAU1, KLRK1, BRAF, RELN, USP19, FOXJ1, ELAVL3, DCTN2, IMPDH2, SETDB1, GCNT1, SLAMF8, OSBPL9, PSMC1, UBXN1, CLSTN3, SASH1, EVL, DNAH7, RAB13, POLA1, RAB20, CREB5, PDK3, CLBA1,
FLRT1, DPP6, CYTH3, OSBP, DHRS11, BSCL2, TCF15, AVPI1, LPGAT1, CDK17, STX3, NFKBIL1, ATF7IP2, MX2, ALX1, ZNF629, HPS1, PHTF1, AMPH, SAXO6, MINDY1, PMM1, HEY2, NUDT4, ZBTB14,
GDAP1L1, KIF13B, PRDM1, DYNLRB1, CSPP1, AURKC, ITGA2B, ATG2A, LETMD1, MORN1, KIF3A, LRPAP1, APLNR, CYP11B2, PSME1, IL22, DYNLL1, DBF4, UVRAG, TAP2, UBAP1, C8orf44, TRAK2, TRIM33, CHIA,
MEOX1, NME5, TRIM17, ADCK2, HDC, SEMA6C, ALDH3B1, EFCAB6, CCDC25, NDUFS8, CCL22, STOM, SIK2, A4GALT, OLFML2B, MAP4, SETD1A, HECTD4, SIAH2, CAMLG, RHAG, DAPK1, PRUNE1, ZBTB39, BCL7B,
IL2RB, P2RY14, PTGS1, GNB5, SAT1, KCNAB2, CCL13, TGFB3, AKAP7, ASRGL1, GIT1, ACVR2B, PUDP, LGALS8, SERPINB4, GATA3, RNF4, GRAMD1C, DTX4, TNFRSF14, CD6, F13A1, GM2A, FBRS, BEST1,
NCOA6, DNM1, RNF144A, NEDD8, CLDN16, RAB9A, ZNF646, SLC44A4, RRAGC, RABAC1, ZDHHC11, PHYHIP, TARP, KMT5B, HSPB8, PLEKHO2, PIK3C2B, SELP, LTA4H, DEFB1, PFDN1, DCP1A, RAP1GAP, SALL1, ZBTB5,
PLEK, PMP22, SIDT2, PTH1R, ARID4A

Gene set: BRD-K93295557
